Organism: Homo sapiens
Source: Harmonizome dataset LINCS L1000 CMAP CRISPR Knockout Consensus Signatures
Set type: gene perturbation
Association: gene-gene associations by differential expression of gene A following perturbation of gene B
Measurement: gene expression by L1000 assay

Increased expression (248):
JCHAIN, TGFBI, TMEM158, MAGEA3, CSGALNACT1, SFRP1, POU2AF1, CYP1B1, PRAME, GNA11, APOD, OLFM4, GPNMB, HCRT, CXCL13, PLXNB2, CAV1, PFKM, CHST2, TGM2, MAGED1, PIEZO1, SPOCK1, TNC, DGKZ,
ARNT2, TPSAB1, CHN1, ADAMDEC1, ADAM9, GZMK, DEFA5, TGFB1I1, CCL19, MMP7, GABRP, DNAJA3, SERPINF1, FUCA1, POLG2, PLK1, NXN, LDOC1, ZBTB18, SYNM, CD40, GOLGA8A, RAB13, RRAGA, COMT,
GALNT3, DES, APMAP, GGA1, ACADVL, NOTCH2, CXCL9, USP13, MICALL2, SCPEP1, RNF6, LTBP2, MYBL1, CBX6, PDLIM4, SLC24A3, PDE8B, MPRIP, CD320, NBL1, MRTFB, PLA2G4A, SLC26A2, XYLT1, KRT15,
TWF1, EMP3, SH3BGRL, CCL5, SNRNP70, SMARCA4, COPS7A, PMP22, MXRA7, PLXNA1, ZNF580, CCL21, SUN1, ABCC4, TSPO, ABCC1, IDO1, MICALL1, TOB1, PFN2, EFHD2, BASP1, TBC1D16, SIDT2, AMIGO2,
EHBP1L1, PLXND1, SGSM2, CFD, HLA-DMB, PAPSS1, HAUS3, TSPYL2, REG1A, ZCCHC14, FABP6, TSPAN13, PRR5, CD79A, EML3, ROBO1, FKBP11, MAEA, CCDC92, SMTN, MITF, JAG1, NFIB, WDR13, RUNX3,
TGFB1, ELK3, NKG7, CSF2RB, CRYBG1, CEBPA, CLEC10A, CPSF1, APOBEC3B, XCL1, QPCT, MSMB, CHRDL1, PTK2, LPAR6, GZMA, KANK1, RAP2A, SPON2, ATMIN, ANXA4, FASN, PLTP, FIS1, SEMA3C,
RABEP2, GZMB, CERK, PSCA, CDK13, RIN2, P4HTM, CTNND1, ST6GAL1, IRS2, EIF3B, IPO13, C2CD2, RXRA, UPF3A, TPM2, CTSK, EDRF1, PLA2G7, ZNF217, TTC3, TRIM28, BLNK, MSANTD2, MIOS,
TMX4, IL10RA, GNG11, LTBP4, EPS8, LY75, TCF20, ID1, ELAPOR1, KIAA0930, ZBTB16, CD8A, SMARCA2, TBC1D9, IL7R, ODC1, CYRIA, PDE4A, REG3A, CD38, PLCB3, LRP8, TOR3A, PXN, INTS1,
SOCS2, PRKCZ, GTF3C1, HIP1R, AGR2, GTPBP1, SLC6A8, MYH11, SLC20A1, FAM13A, PACSIN2, CROCCP2, KCTD5, SLC25A1, ABCC5, PLD3, HIRA, DPT, PIGG, SH2B3, HLA-DPA1, NME3, CDCP1, CD44, C3,
AGRN, FBLN1, RFX5, EFNB2, NAXD, AZF1, RAP2B, USP7, NEK2, PIP5K1C, LAMA5, MMP1, MTMR1, EFR3A, MAOA, MET, GRINA, CTSB, NGRN, NTS, TBK1, VTCN1, CYB5R3

Decreased expression (250):
IFIT1, IFI27, MAP7, SSBP2, IFI44L, BPHL, ISG15, IFITM1, TUBB2A, TUBB2B, F2RL1, CA2, KLF6, MX1, RGCC, IFITM2, ADM, SLC27A2, MCL1, NQO2, TMEM176B, SERPINB1, BBOX1, ASS1, IFIT3,
CXCL14, CRIP1, RIGI, CXCL8, GUSBP3, RSAD2, SELENOP, FAR2, IFITM3, OAS1, IFI6, ABLIM1, AGT, MEN1, PTHLH, GCH1, SCNN1A, PCYOX1, YIPF5, F2R, OAS2, TMSB15A, PELI2, EXOC5, CRYAB,
PNMA2, S100A7, RCAN1, KLK6, ABHD17B, FLRT3, ATF3, THBS2, OXA1L, NREP, OAS3, ARID4A, IFI44, TPM4, ELL2, TREM1, BST2, ACKR3, MED6, DEFB1, LAMP3, DCTN4, GNA13, SERPINA5, NEBL,
GPR37, MAL, TANK, LMCD1, IL6ST, AKIRIN1, MAGT1, ACAT2, TMEM176A, RMND1, TOX, FABP5, PDZK1, TRAM1, NPIPB3, HIP1, B3GNT2, HAL, ASCL1, IRF7, IFIT5, ADGRL2, ANOS1, SCEL, CARHSP1,
XPO7, AOC1, PRRG4, ADAM10, NFYA, BEX1, FMO1, HERC6, DDX60, SPRR1B, FBXO11, ENSA, FRS2, DMAC2L, ESRP1, CCL14, CALB1, LGALSL, POLR2D, AQP3, FZD3, CSNK1A1, SEMA3B, CPVL, ARG1,
CDC42, GOLT1B, KLF9, OLR1, MRS2, GATA6, DNAJB9, KLK8, PITX3, TAF9B, CCDC6, DDX11, KLF7, KLK10, CLIC4, IMPA2, PLA2G2A, PLSCR1, H2AZ2, RSL1D1, PLAT, ACAA2, SRPX2, PPBP, TMEFF1,
ALDH5A1, ALOX5AP, COXFA4L2, SP110, DCN, ANGPT1, SLC4A4, CXADR, LCP2, DUSP1, NT5C2, CLEC2B, CDA, TMEM230, OR7E14P, RPRD1A, RETREG1, RNF125, HERC5, DAZAP2, GLUL, KLK7, GAP43, ATP8B1, INSM1,
MOCS2, EIF5, HIPK3, RPL26, USP18, BAALC, AK4, PLP1, CLIC5, PSMA3, COG7, ZMAT3, CCNB1IP1, MX2, HSPD1, KHDRBS3, CLNS1A, GABPB1, TSPAN31, SLC2A10, AK2, PIPOX, HACD3, KRT1, PSMB8,
PTPRZ1, PODXL, ALDH3A2, AGTR1, ERAP2, MMP10, CFI, NIP7, STOM, GASK1B, CUBN, CHMP1B, CD164, FGFR1, ELOVL4, SPRR2B, ADPRM, SGPP1, TRIM22, EZR, CD59, GATC, EXPH5, SPRR1A, ZNF207,
NUDT21, ALDH8A1, AAMDC, ZDHHC11, IL10RB, RET, STAT3, IFIH1, HILPDA, MRPL42, PMP2, S100A14, RIOK3, CAPRIN1, SET, TAGLN2, RPL26L1, ZNF44, PSMD10, PRSS8, CRK, AGPS, AHNAK2, B3GALNT1, CRABP2

Gene list: CEBPE
CCAAT/enhancer binding protein (C/EBP), epsilon. The protein encoded by this gene is a bZIP transcription factor which can bind as a homodimer to certain DNA regulatory regions. It can also form heterodimers with the related protein CEBP-delta. The encoded protein may be essential for terminal differentiation and functional maturation of committed granulocyte progenitor cells. Mutations in this gene have been associated with Specific Granule Deficiency, a rare congenital disorder. Multiple variants of this gene have been described, but the full-length nature of only one has been determined. [provided by RefSeq, Jul 2008] (NCBI Entrez Gene Database, 1053)
Link: https://ncbi.nlm.nih.gov/gene/1053
